Gene list: Ferulic acid_C32
Species: Homo sapiens
Database: Harmonizome dataset Tahoe Therapeutics Tahoe 100M Perturbation Atlas
Description: Ferulic acid perturbation in C32 cell line (Tahoe Therapeutics)
Set type: drug perturbation
Association: gene-drug perturbation associations by differential expression of gene following drug perturbation
Measurement: gene expression by RNA-seq

Increased expression (100):
- NDRG1 (N-myc downstream regulated 1)
- FN1 (fibronectin 1)
- NAMPT (nicotinamide phosphoribosyltransferase)
- VGF (VGF nerve growth factor inducible)
- UBR5 (ubiquitin protein ligase E3 component n-recognin 5)
- LEF1 (lymphoid enhancer binding factor 1)
- HIVEP3 (HIVEP zinc finger 3)
- CD109 (CD109 molecule)
- BHLHE40 (basic helix-loop-helix family member e40)
- ICAM1 (intercellular adhesion molecule 1)
- EEF2 (eukaryotic translation elongation factor 2)
- TMEM178B (transmembrane protein 178B)
- KMT2C (lysine methyltransferase 2C)
- CPEB2 (cytoplasmic polyadenylation element binding protein 2)
- RNASE12 (ribonuclease A family member 12 (inactive))
- FNDC3B (fibronectin type III domain containing 3B)
- CABIN1 (calcineurin binding protein 1)
- NBAS (NBAS subunit of NRZ tethering complex)
- FYN (FYN proto-oncogene, Src family tyrosine kinase)
- APP (amyloid beta precursor protein)
- GBE1 (1,4-alpha-glucan branching enzyme 1)
- PRELID2 (PRELI domain containing 2)
- PPFIA4 (PPFI scaffold protein A4)
- MIDEAS (mitotic deacetylase associated SANT domain protein)
- NEDD4L (NEDD4 like E3 ubiquitin protein ligase)
- NAV2 (neuron navigator 2)
- MYH9 (myosin heavy chain 9)
- CDC73 (cell division cycle 73)
- NUP58 (nucleoporin 58)
- COPA (coat protein complex I subunit alpha)
- EGLN1 (egl-9 family hypoxia inducible factor 1)
- ESYT2 (extended synaptotagmin 2)
- VEGFA (vascular endothelial growth factor A)
- LOC112694756 (uncharaterized LOC112694756)
- HIF1A (hypoxia inducible factor 1 subunit alpha)
- PPFIBP1 (PPFIB scaffold protein 1)
- KIRREL1 (kirre like nephrin family adhesion molecule 1)
- CHSY1 (chondroitin sulfate synthase 1)
- LUC7L2 (LUC7 like 2, pre-mRNA splicing factor)
- HIVEP2 (HIVEP zinc finger 2)
- PLA2G4A (phospholipase A2 group IVA)
- KMT2E (lysine methyltransferase 2E (inactive))
- PLEC (plectin)
- FOSL1 (FOS like 1, AP-1 transcription factor subunit)
- PTTG1IP (PTTG1 interacting protein)
- HNRNPA1 (heterogeneous nuclear ribonucleoprotein A1)
- RBM33 (RNA binding motif protein 33)
- ARRDC3 (arrestin domain containing 3)
- UBE2H (ubiquitin conjugating enzyme E2 H)
- EPS8 (EGFR pathway substrate 8, signaling adaptor)
- SMAD3 (SMAD family member 3)
- HELZ (helicase with zinc finger)
- ACSL3 (acyl-CoA synthetase long chain family member 3)
- FBXO7 (F-box protein 7)
- PTPN12 (protein tyrosine phosphatase non-receptor type 12)
- RPL3 (ribosomal protein L3)
- FLNA (filamin A)
- MED15 (mediator complex subunit 15)
- PFKFB4 (6-phosphofructo-2-kinase/fructose-2,6-biphosphatase 4)
- MRTFA (myocardin related transcription factor A)
- SSBP3 (single stranded DNA binding protein 3)
- SPTBN1 (spectrin beta, non-erythrocytic 1)
- DSCAM (DS cell adhesion molecule)
- MACF1 (microtubule actin crosslinking factor 1)
- ZYX (zyxin)
- CD74 (CD74 molecule)
- IL1RAP (interleukin 1 receptor accessory protein)
- MDM2 (MDM2 proto-oncogene)
- SETBP1 (SET binding protein 1)
- GALNT2 (polypeptide N-acetylgalactosaminyltransferase 2)
- ACTN1 (actinin alpha 1)
- SND1 (staphylococcal nuclease and tudor domain containing 1)
- SEPTIN9 (septin 9)
- ABTB2 (ankyrin repeat and BTB domain containing 2)
- PABPC1 (poly(A) binding protein cytoplasmic 1)
- RIPK4 (receptor interacting serine/threonine kinase 4)
- ANO6 (anoctamin 6)
- VMP1 (vacuole membrane protein 1)
- GAS7 (growth arrest specific 7)
- SRPK2 (SRSF protein kinase 2)
- TNNC1 (troponin C1, slow skeletal and cardiac type)
- NFKBIZ (NFKB inhibitor zeta)
- SRRM2 (serine/arginine repetitive matrix 2)
- ZMIZ1 (zinc finger MIZ-type containing 1)
- HOOK2 (hook microtubule tethering protein 2)
- ATXN1 (ataxin 1)
- MGAT5 (alpha-1,6-mannosylglycoprotein 6-beta-N-acetylglucosaminyltransferase)
- RBFOX2 (RNA binding fox-1 homolog 2)
- HUWE1 (HECT, UBA and WWE domain containing E3 ubiquitin protein ligase 1)
- MSN (moesin)
- SOX10 (SRY-box transcription factor 10)
- SAMD4A (sterile alpha motif domain containing 4A)
- PHF21A (PHD finger protein 21A)
- PKM (pyruvate kinase M1/2)
- FMNL2 (formin like 2)
- TAC4 (tachykinin precursor 4)
- PHC2 (polyhomeotic homolog 2)
- NEK7 (NIMA related kinase 7)
- TENT4A (terminal nucleotidyltransferase 4A)
- NUMA1 (nuclear mitotic apparatus protein 1)

Decreased expression (100):
- VIM (vimentin)
- GAPDH (glyceraldehyde-3-phosphate dehydrogenase)
- HSPA5 (heat shock protein family A (Hsp70) member 5)
- IGFBP5 (insulin like growth factor binding protein 5)
- HSP90B1 (heat shock protein 90 beta family member 1)
- NLGN1 (neuroligin 1)
- MAGI2 (membrane associated guanylate kinase, WW and PDZ domain containing 2)
- SCD (stearoyl-CoA desaturase)
- S100A6 (S100 calcium binding protein A6)
- IFI16 (interferon gamma inducible protein 16)
- SERPINE2 (serpin family E member 2)
- AKAP12 (A-kinase anchoring protein 12)
- PDIA4 (protein disulfide isomerase family A member 4)
- PTMA (prothymosin alpha)
- ERO1A (endoplasmic reticulum oxidoreductase 1 alpha)
- TMSB10 (thymosin beta 10)
- HLA-B (major histocompatibility complex, class I, B)
- NUCKS1 (nuclear casein kinase and cyclin dependent kinase substrate 1)
- IER3 (immediate early response 3)
- ACTG1 (actin gamma 1)
- GDF15 (growth differentiation factor 15)
- TPT1 (tumor protein, translationally-controlled 1)
- CENPF (centromere protein F)
- MDGA2 (MAM domain containing glycosylphosphatidylinositol anchor 2)
- EHBP1 (EH domain binding protein 1)
- GPC6 (glypican 6)
- PTCHD4 (patched domain containing 4)
- HSP90AA1 (heat shock protein 90 alpha family class A member 1)
- VDAC1 (voltage dependent anion channel 1)
- PTPRD (protein tyrosine phosphatase receptor type D)
- HILPDA (hypoxia inducible lipid droplet associated)
- CANX (calnexin)
- RPLP1 (ribosomal protein lateral stalk subunit P1)
- ENO1 (enolase 1)
- FTL (ferritin light chain)
- IMMP2L (inner mitochondrial membrane peptidase subunit 2)
- TIMP3 (TIMP metallopeptidase inhibitor 3)
- AHNAK (AHNAK nucleoprotein)
- TMTC2 (transmembrane O-mannosyltransferase targeting cadherins 2)
- SEMA3A (semaphorin 3A)
- PDIA3 (protein disulfide isomerase family A member 3)
- TMEM158 (transmembrane protein 158)
- SCFD2 (sec1 family domain containing 2)
- NPR2 (natriuretic peptide receptor 2)
- SLC25A36 (solute carrier family 25 member 36)
- CTSD (cathepsin D)
- IFITM3 (interferon induced transmembrane protein 3)
- MARCKS (myristoylated alanine rich protein kinase C substrate)
- TMEM123 (transmembrane protein 123)
- PLIN2 (perilipin 2)
- MTDH (metadherin)
- HLA-A (major histocompatibility complex, class I, A)
- HMGA2 (high mobility group AT-hook 2)
- ARPC1B (actin related protein 2/3 complex subunit 1B)
- GNAS (GNAS complex locus)
- TAX1BP1 (Tax1 binding protein 1)
- RPL34 (ribosomal protein L34)
- RPS8 (ribosomal protein S8)
- CALM1 (calmodulin 1)
- RRBP1 (ribosome binding protein 1)
- TAS2R14 (taste 2 receptor member 14)
- NAV3 (neuron navigator 3)
- PLCB1 (phospholipase C beta 1)
- MACROD2 (mono-ADP ribosylhydrolase 2)
- IFI6 (interferon alpha inducible protein 6)
- CPED1 (cadherin like and PC-esterase domain containing 1)
- RPL35A (ribosomal protein L35a)
- IFITM1 (interferon induced transmembrane protein 1)
- IRF2BP2 (interferon regulatory factor 2 binding protein 2)
- MMP16 (matrix metallopeptidase 16)
- S100A9 (S100 calcium binding protein A9)
- CALU (calumenin)
- HMGB1 (high mobility group box 1)
- CALD1 (caldesmon 1)
- CCND1 (cyclin D1)
- RPS6 (ribosomal protein S6)
- S100A10 (S100 calcium binding protein A10)
- DCT (dopachrome tautomerase)
- SYNE2 (spectrin repeat containing nuclear envelope protein 2)
- COL19A1 (collagen type XIX alpha 1 chain)
- ERC2 (ELKS/RAB6-interacting/CAST family member 2)
- RPS24 (ribosomal protein S24)
- FAM162A (family with sequence similarity 162 member A)
- NAP1L1 (nucleosome assembly protein 1 like 1)
- BTG1 (BTG anti-proliferation factor 1)
- FBXO11 (F-box protein 11)
- RPLP2 (ribosomal protein lateral stalk subunit P2)
- ZNF704 (zinc finger protein 704)
- CALR (calreticulin)
- SLC38A1 (solute carrier family 38 member 1)
- RNF24 (ring finger protein 24)
- CUX1 (cut like homeobox 1)
- LGALS1 (galectin 1)
- TET1 (tet methylcytosine dioxygenase 1)
- ZBTB20 (zinc finger and BTB domain containing 20)
- BZW1 (basic leucine zipper and W2 domains 1)
- GLG1 (golgi glycoprotein 1)
- EIF5B (eukaryotic translation initiation factor 5B)
- TPM4 (tropomyosin 4)
- GOLGB1 (golgin B1)
